Artemether-74 mg/kg in Corn Oil-Rat-Liver-1d
Rattus norvegicus, Enrichr library DrugMatrix

Set type: genes differentially expressed in rat or human cells and tissues after a compound
Resource: https://ntp.niehs.nih.gov/drugmatrix/

Up-regulated or higher (305):
Abcb6, Abcc6, Acaa2, Acadl, Acox2, Acsl5, Adh1c, Adra2b, Agt, Ahcy, Akr1d1, Akr7a3, Alad, Amacr, Anapc2, Ang, Anp32a, Anpep, Apoe, Araf, Arap1, Arf5, As3mt, Asgr1, Asgr2,
Atp5f1a, Atp5f1d, Atp5mc2, Atp5mf, Atp6v1c1, Avpr1a, Azgp1, Baat, Babam2, Bckdhb, Bmp1, Bsg, C1qa, C1s, C3, C4bpa, C4bpb, C5h1orf210, Capg, Cbs, Ccl6, Ccs, Cct2, Cd302, Cd63,
Cd74, Cdh17, Ces1c, Cfi, Cfl1, Chka, Chkb, Chpt1, Clic2, Clta, Clu, Cmc1, Cope, Cops9, Cox5a, Cox7b, Cp, Cpped1, Crot, Csad, Csnk1d, Cth, Ctsc, Ctsd, Cuta,
Cxcl1, Cyb5a, Cyp2a2, Cyp2c6, Cyp2e1, Cyp3a18, Cyp3a23-3a1, Cyp3a9, Cyp4f6, Cyp8b1, Dars1, Dcxr, Ddc, Decr1, Dhrs3, Dnajc3, Dstn, Dusp11, Ebp, Echs1, Emc10, Ephx1, Etfb, Exosc4, Fabp1,
Fabp2, Fam120a, Fetub, Fgb, Fh, Flna, Fmo1, Ftcd, Fth1, Gadd45gip1, Gch1, Gchfr, Gck, Gckr, Glrx3, Glyatl2, Golga7, Gpnmb, Grhpr, Grpel1, Gsr, Gsta2, Gstm1, Gsta3, Gstt1, Guk1,
Hck, Hikeshi, Hmgb1, Hoga1, Hp, Hrg, Hsd17b10, Hsd17b6, Hspa13, Hspa5, Hspa8, Hspe1, Ifi35, Ilk, Inmt, Irak1, Isca2, Isyna1, Itih3, Khk, Kmt2b, Lamtor2, Lcat, Ldhal1, Ldhd,
Lgals3, Lipc, LOC685548, Ltap1, Lypla1, Lyve1, Lyz2, Man1a1, Maob, Map2k5, Masp2, Mgat1, Mgmt, Mif, Mlycd, Mogs, Mrpl27, Mrpl28, Mrps23, Mrps27, Mrps28, Mrps7, Msrb1, Mvd, Mvk,
Myh9, Naxd, Naxe, Ndufa3, Ndufb10, Ndufb8, Ndufs2, Ndufs7, Ndufv2, Nedd8, Nit2, Nlgn2, Nme2, Nqo1, Nubp1, Nudt4, Oas1k, Oplah, Orm1, Osgin1, P4hb, Pabir1, Pccb, Pcyt2, Pdia3,
Pdia4, Pdia5, Pdk2, Pfdn5, Pgk1, Pgrmc1, Pitpnb, Plg, Pon1, Pop5, Ppa1, Ppp1ca, Prdx1, Prdx2, Prkra, Proc, Prxl2b, Psmb10, Psmb3, Psmb4, Psmb7, Psmb9, Psmc2, Psmd2, Psme1,
Psme2, Psme4, Rab11a, Ran, Rbis, Rex1bd, Rexo2, RGD1564906, RGD1565157, Rida, Rnd2, Rnf139, Rnh1, Rnls, Rpl10, Rpl29, Rpl32, Rpl35a, Rpl39, Rpl6, Rps10, Rps17, Rps3a, Rps5, Rpsa,
Samm50, Sccpdh, Scp2, Sdc2, Sdf2l1, Selenbp1, Selenop, Serpina10, Serpina3m, Slc22a1, Slc22a18, Slc22a7, Slc25a3, Slc27a2, Slc39a8, Slpi, Smpd1, Snrnp25, Sod1, Sod2, Stat1, Stbd1, Stmn1, Suclg1, SULT1C1,
Sult1e1, Sult2a1, Tbca, Tdrd3, Tmbim6, Tmed9, Tmem14c, Tmem205, Tmem208, Tmem223, Tmem97, Tpsb2, Tpt1, Trappc6a, Trir, Tst, Tyrobp, Ube2l6, UGT1A6, Ugt2b15, Upb1, Uqcc2, Uqcrc2, Use1, Vps29,
Vtn, Wbp1l, Ybx1, Znrf1

Down-regulated or lower (295):
Apoa2, Dram2, Fads2, Plpp3, Cxcl12, Slc38a3, Sf3b2, Fabp7, Spp2, Gnmt, Ier2, Hsbp1, Gne, LOC120101643, Glul, Pklr, Trappc13, Psma4, Shmt2, G6pc1, Pemt, Serpind1, Sparc, Asic3, Slc25a25,
Apoa5, Pttg1ip, Hnrnpk, Mrpl41, Rbm8a, Hprt1, Srd5a1, Eif2s1, Tmem176a, Hadhb, Lamp2, Apoc1, Bkgd, Mtarc2, Hadh, Rps20, Agxt2, Retsat, CES5, Cavin3, Akr1c14, Ndufb5, HSD3B, Itm2c, Cept1,
Ldha, Npm1, Pef1, Stt3b, F10, Atp5mc3, Rps8, Ccdc47, Taldo1, Inhbe, Tacr1, Gnpnat1, Hacl1, Papolb, Rpl10a, Acadm, Tmed10, Sert1, Mtch2, Btf3, Kcna2, Kdelr2, Atraid, Cd8b, Plaat3,
Rhot1, Pbld1, Hsd3b7, Gdi2, Cpb2, Peli1, Pts, Copb2, Cyp1a2, Oaf, Herpud1, Pecr, Rps6, Cdc42, Ammecr1l, Fbxw5, Slc25a30, Gspt1, Mst1, Sds, Klf9, Sec22b, Tram1, Ssna1, Tubb4b,
Ibsp, Xylb, Pnp, Dnajb9, Akap4, Stard10, C9, Atp2b1, Faap24, Selenof, Eef1b2, Gc, Esd, G0s2, Yipf5, Cd14, Phb2, Banf1, Eif4a1, Slc10a1, Msmo1, Cpeb4, Me1, Atp5mc1, Nr1h4,
Etf1, Smim7, Hao2, Abhd14b, Cdo1, Tgoln2, Dgat2, Manf, Vkorc1, Acaa1b, Pxmp2, Smad5, Rps11, Ube2b, Serpina3c, Bri3, Rpl23, Itih4, Hmgn1, Ddx6, Rnf103, Marchf6, Cyp2c22, Abcb11, Serf2,
Slc38a2, Cd36, Dpys, Lman1, Adtrp, Gbe1, Rbp1, Ehhadh, Cpn1, Tm4sf4, Zfp354a, Tmem126a, Mrfap1, Cyp2c11, Prph, Galnt11, Copa, Pfdn1, Vdac3, Fcgrt, Ttn, Nptxr, Nedd4, Ethe1, Comt,
Mfsd2a, Cnn3, Lamp1, Dio1, Pcbp1, Otc, Cyp51, Mrps24, Cdc50a, Sypl1, Cisd1, Sec23b, Fem1b, Vmp1, Dab2ip, Map4k3, Vnn1, Abcc2, Psmg1, Bzw1, Atp5po, Smim14, C1h19orf12, Nrep, Crem,
Glod5, Insyn1, Ppp1r3c, Etnk1, A2m, Nfe2l2, Mrps5, St3gal6, Zfand6, Plbd2, Pck1, Gamt, Hsd17b2, Alb, Psma5, Cul3, Itpa, Zfp36, Tnfrsf9, Cpt1a, Mgst1, Adora3, Abhd2, Snx5, Calm2,
Adss2, Sec11a, Tcp1, Vegfa, Bet1, Rpl12, Sc5d, Acly, Tomm22, Nudt7, Tat, Cideb, Tmed7, Aldh3a2, Pxmp4, Ipo7, Tsku, Prr14, Clp1, Lrp1, Slco2b1, Pah, Nupr1, Col4a1, Timm8a1,
Acox1, Srsf5, Kansl2, Fasn, Ndufb11, Hmga2, Serp1, Sephs2, Aadac, Uox, Tprg1l, LOC679725, Sdhb, Spcs3, Apoa1, Gars1, Prodh2, Rps15, Fbxo9, Pgap6, Sult1a1, Ivns1abp, Ephx2, Ghdc, Pgam1,
Rsl1d1, Enpp3, Arf4, Rnase4, Acsl4, Slc2a2, Gk, Rad23b, Jun, Zfp36l1, Rraga, Adipor2, Ca3, Popdc2, Ndufa5, Pon2, Rarres2, Swi5, Pigr, Btg2
